Organism: Homo sapiens
Source: Enrichr library LINCS L1000 Chem Pert
Set type: genes differentially expressed after treatment with a drug or compound
Resource: https://clue.io/

Up-regulated or higher (101):
ACTG1 ADAM11 AGK AKR1A1 ALG12 APBA1 ARHGAP28 ARHGAP33 ARIH1 ARL6IP4 ATF4 ATP6V0E1 BATF BET1 BHLHE40 BIRC2 BMP10 BMP7 BTBD3 C11orf71 C1orf35 CA12 CA4 CACNB1 CACNB2
CACYBP CAPN1 CAPN10 CAPN9 CBFA2T2 CCDC59 CCDC6 CCDC81 CCKBR CCL8 CD33 CD3E CD6 CDC20 CDC45 CDH3 CDK4 CENPE CGREF1 CHRDL1 CHRND CIAPIN1 CIZ1 CLDN15 CLEC4A
CLPX CLTA COL1A1 CPN2 CRISP1 CS CYP51A1 DAP DENR DHRS12 DHX9 DLGAP1 DLGAP4 DMWD DPT DSG2 EP400 EPB41L1 EPOR EPPK1 FAM53C FBXO9 FCGR2C FGFR2 FUBP1
GNB5 GPR65 GRIK1 GTF2H3 HBB HDAC6 HERC5 HK1 IL17RC ITIH3 IVNS1ABP LSM14A NAXD NOSIP NOTCH1 NPHP4 NPRL3 NRF1 PPP2R5B PRCP PRP4K PTK2B REEP4 SLC30A3 STK10
TLCD3A

Down-regulated or lower (50):
- FKBP4 (FKBP prolyl isomerase 4)
- XBP1 (X-box binding protein 1)
- CD81 (CD81 molecule)
- SPINK2 (serine peptidase inhibitor Kazal type 2)
- SPPL2B (signal peptide peptidase like 2B)
- HOXA10 (homeobox A10)
- CD58 (CD58 molecule)
- ASF1A (anti-silencing function 1A histone chaperone)
- KNOP1 (lysine rich nucleolar protein 1)
- SSTR3 (somatostatin receptor 3)
- PRL (prolactin)
- ZNF783 (zinc finger protein 783)
- RFX1 (regulatory factor X1)
- MYO1F (myosin IF)
- DNPH1 (2'-deoxynucleoside 5'-phosphate N-hydrolase 1)
- ABCB6 (ATP binding cassette subfamily B member 6 (LAN blood group))
- MELK (maternal embryonic leucine zipper kinase)
- PLP1 (proteolipid protein 1)
- ZNHIT6 (zinc finger HIT-type containing 6)
- HUNK (hormonally up-regulated Neu-associated kinase)
- ADRB1 (adrenoceptor beta 1)
- ADCK2 (aarF domain containing kinase 2)
- ATP5MJ (ATP synthase membrane subunit j)
- HSPH1 (heat shock protein family H (Hsp110) member 1)
- ANAPC5 (anaphase promoting complex subunit 5)
- IGHM (immunoglobulin heavy constant mu)
- RFPL2 (ret finger protein like 2)
- ZNF813 (zinc finger protein 813)
- IPO7 (importin 7)
- CTRB2 (chymotrypsinogen B2)
- FOS (Fos proto-oncogene, AP-1 transcription factor subunit)
- SQLE (squalene epoxidase)
- ZNF79 (zinc finger protein 79)
- ANKRD12 (ankyrin repeat domain 12)
- HADHA (hydroxyacyl-CoA dehydrogenase trifunctional multienzyme complex subunit alpha)
- PLXNA1 (plexin A1)
- NR2E3 (nuclear receptor subfamily 2 group E member 3)
- ITGA2B (integrin subunit alpha 2b)
- LILRB3 (leukocyte immunoglobulin like receptor B3)
- SLC38A7 (solute carrier family 38 member 7)
- AHNAK (AHNAK nucleoprotein)
- AURKA (aurora kinase A)
- SIKE1 (suppressor of IKBKE 1)
- PLXDC1 (plexin domain containing 1)
- FRS3 (fibroblast growth factor receptor substrate 3)
- SLC22A1 (solute carrier family 22 member 1)
- ZNHIT2 (zinc finger HIT-type containing 2)
- EID1 (EP300 interacting inhibitor of differentiation 1)
- CACNA1I (calcium voltage-gated channel subunit alpha1 I)
- NUP188 (nucleoporin 188)

Gene set: CPC006 A549 6H-mk-2206-10.0
